# EBF1 (DataSet_03_064)

Organism: Homo sapiens
Source: KnockTF
Method: differential expression after knockdown or knockout of a transcription factor or cofactor; direction is not given

Most changed genes, in the source's order (499):
SLC2A5, TRIM14, PEX11A, CYP3A5, FIBIN, SCUBE3, CXCL11, STC1, CDK15, ICA1, PYGM, IFIT2, CXCL10, EBF1, SYNE3, SLC2A4, ACVR1C, SLCO1C1, CA2, ABCG1, LOC339524, GBP4, IDO1, CCL8, NT5C3A,
PLSCR4, PHGDH, THSD7A, AIM2, GPR37, BATF2, TIMP4, DDX60L, BMAL2, LGALS9B, AKAP5, COL12A1, LGALS9C, ISG15, CCL5, CLCA2, SGCG, RSAD2, APOL3, IFIH1, SECTM1, GMPR, REEP6, LRRTM2, ADRB3,
SAMD9, MAL2, OTUD1, TNFSF13B, TSHR, BRINP2, ADH4, DGAT2, NPY5R, PTPN22, GNG2, TM4SF1, ADCY6, NEDD9, OASL, NPY1R, APOBEC3G, SHFL, AP4B1, PFKFB1, ADRB1, FGF13, HERC5, SEMA3D, RTP4,
CDH20, CD38, USP18, PLCL1, CMPK2, TMEM120B, SLC16A7, SLC16A2, TNMD, NHLH1, PDE3A, PLK2, NMI, MTURN, MX2, NTM, APOBEC3A, GPAT3, ST6GALNAC5, RAB6B, PTGFR, TRIL, SLC25A35, C2CD2, OAS3,
ALK, BBOX1, KIF7, EPSTI1, LGALS9, KRT14, KCND3, TMEM229A, CYP19A1, SASH1, CPA4, RIGI, PTPRK, PKP2, SYNM, FRAS1, ENTREP1, LTF, PPARA, SEMA3G, CDC42EP3, NT5E, KRT16, LINC00310, TRIM21,
GCH1, IRF1, CFAP221, ZNF814, CYP4B1, NUAK1, GRIA3, PARM1, SLC15A3, PNPT1, SMOC1, PMAIP1, MS4A7, MX1, TUBA1A, DDX60, LOC643837, NEXN, HERC6, PEG10, B4GALT6, ICAM2, UTS2B, PLIN1, ITGA2,
ALMS1P1, ADAMTS4, GRIK1-AS2, MIR145, MYD88, NAT8, PLXDC2, SPATA9, PTGS2, TNFSF10, S100B, ADAMTS16, EPB41L4B, LRRC2, IFIT1, GRK3, ADAMTS1, PNLIPRP3, GADD45G, PSMB9, CLEC6A, ARHGAP20, CASQ2, KCNJ2, KCNT2,
PCYOX1, SLC6A9, SV2A, PLPPR4, DCLK1, TLR5, PDE4B, APOL1, KCNAB1, ARK2C, ELOVL3, DHX58, SAMD9L, IFI35, TSPAN13, MC5R, CHODL, F5, LRRN2, TLE4, GBP1, SP110, TMEM38A, SPOCK1, SCGN,
WARS1, HIPK3, SLC38A1, GALNT4, OAS2, PDGFD, STK32A, CA3, QPCT, DHRS11, MIRLET7A2, HCAR3, TLR1, SYNDIG1, HELZ2, CA12, CYP2A6, SNORD116-21, NID2, RORB, PTPN3, CMYA5, ZNFX1, PML, GIMAP2,
TSPAN2, GBP3, LRRC32, GPX3, MLKL, FLRT3, RNF152, MFSD6, SGK2, UNC5C, TMEM184B, IRF8, RASGRF2, ITGA5, SLC36A2, C2, ETV7, ADCYAP1R1, LIPG, PARP12, EYA1, CIB4, AGT, DYNLT1, DGAT1,
SRPX, DCBLD1, ZDHHC14, KRT16P3, IFIT3, SYBU, C11orf52, ADAM23, PARP14, PTCHD4, BTG2, SERPINI1, PLD1, NRCAM, BLNK, IGSF1, CCR1, GPR39, TTC39B, C1QTNF9B, APCDD1, STX11, CEACAM1, MPZ, PITPNC1,
SLC38A4, TMEM132C, SFRP2, KLHL31, ACSF2, TRIM8, IL1B, PC, C4orf33, ARRDC3, C6, ARHGAP28, CH25H, SEMA6A, FCRLA, FHOD1, NAALAD2, TPST1, GBP5, RANBP3L, APOBEC3F, GAS2L3, FNDC4, FAP, GLCCI1,
COX14, SOX4, BANK1, NLGN1, MXRA5, SH3BP5, A4GALT, ALDOC, CP, TSPAN6, CKMT1A, PABIR3, LAP3, CYRIA, SNORA16B, EPHB2, GPR146, RAB39A, TERF1, GRAP, GPR158, SEL1L3, TRPA1, GYG2, HCAR2,
RSPO3, SYT17, ALDH1A1, CYP2A13, SLC25A18, CXADR, BLVRA, THY1, GNB4, SNORD116-4, LBP, LINC02901, PTGER4, RCAN2, ECM2, MAGEL2, VLDLR, APOL2, CLVS1, SIDT2, MOV10, GPATCH11, PKD1L2, PPFIBP2, PNPLA2,
CASP1, CD274, MGP, OR1F1, DPY19L2P2, SLC25A33, TNFRSF21, PAWR, IL1R1, MOXD1, ATXN7L1, PLEKHG2, SLC2A12, HAVCR2, SLC22A15, RBM46, ABCA9, MATN2, PHKA2, EHD4, EEPD1, ZBTB42, SIM1, SLFN12, MYL9,
TMEM71, CNTFR, PYGL, FNDC5, ANGPTL1, TAP1, SHOX2, AGRN, TMEM143, EDNRB, CSAD, GLIPR1, STAT2, CCL4L1, GIPR, OGFR, PPM1K, OMD, CPXM1, TM4SF4, LY86, LOC374491, TMEM74, RNF19B, BTN2A3P,
ADAMTS12, TRIM38, SLC25A42, PRR5L, HMOX1, MAP1A, LRRC4, ACLY, TYRO3, CPSF4L, PARP9, AMY2B, TDRD7, CAMK1D, STEAP4, ZNF423, IL7, UBA7, MROH6, GRIP2, SLC25A51, FAM219B, EPS8L2, GCNT1, TIPARP,
PDZRN3, DDIT4L, CAP2, IFIT5, PLEKHH1, CARINH, PDXP, CMTM8, SERPINB6, MCTP1, DLL1, PLEKHA4, SYT11, VEGFA, PBLD, SH2D3C, OAS1, MEDAG, SCLT1, HSD17B11, EFNA5, SLC5A6, GYG1, DNAJA1, CTSL,
HLF, VCAM1, PLSCR1, TYMP, CLIP3, TWF2, MXRA8, LOC285456, PSD3, GNA14, PSMB8, PLIN4, SDS, UBE2L6, SFT2D1, ENPP2, NTSR2, STARD5, ELL2, SLC4A10, SLC40A1, GPT2, TMEM164, A2M, SYTL4,
PLEKHA2, SCRN2, RTN3, XG, STMN2, STAT1, MEOX2, LCE2C, PARP10, ABCC2, PLOD2, SLC34A2, PNPLA7, ANAPC1, MMP28, CADPS2, ZNF430, CENPW, KLHDC8B, CPEB2, ANKRD1, OSCP1, TMEM106A, SLC19A1
